Gene list: CPC006 PC3 24H-manumycin a-10.0
Species: Homo sapiens
Database: Enrichr library LINCS L1000 Chem Pert
Set type: genes differentially expressed after treatment with a drug or compound
Resource: https://clue.io/

Up-regulated or higher (183):
ADAM23, ADCYAP1, ADH5, ADRA2C, AK2, AKAP8L, AKAP9, AKR1B1, ANGPTL2, ANP32A, ANXA2P1, ANXA2P2, ANXA4, AP1S1, AP2S1, APBB2, APOE, ARC, ARHGEF6, ARL6IP1, ASRGL1, ATP1A1, ATP5F1D, ATP6V1E1, BAP1,
BBX, BEX4, BRCA2, BRS3, BSPRY, BTD, C11orf71, C5, CACNA1B, CACNA1D, CACNA2D2, CACNG5, CALM3, CAPN10, CASP1, CASQ1, CBX3, CCDC25, CCDC59, CCKBR, CCL25, CCND1, CD44, CDC40, CDC42,
CDH15, CDH3, CDHR1, CEACAM1, CENPC, CFH, CHEK1, CHMP4A, CNTN1, COL8A2, COPS7A, COPZ2, COQ8B, CPSF4, CRKL, CTBP1, CYP2R1, DAP, DCAF10, DCAF11, DDX28, DDX31, DICER1, DPM2, DSG2,
DSN1, DYNC1LI2, EDA, EML3, EML4, EPOR, ERG, ERLIN1, ESR1, ETV2, EZH1, FAM168B, FAM234B, FAM53C, FBL, FN1, FNBP1, FOSL2, FOXC2, FOXM1, FSCN1, G6PC2, GABRB3, GEMIN4, GPR107,
HADHA, HBB, HFE, HIGD1B, HIGD2A, HIVEP1, HLTF, HNF4A, HNF4G, HNRNPAB, HOMER2, HSD17B11, HSP90B1, HSPH1, IGHM, IGSF9B, IQCH, IRS4, ISYNA1, JPT2, KCNJ1, KIF5C, KLHL26, KRT19P2, LAP3,
LINC00115, LOXL1, LRPAP1, MAIP1, MAP2K2, MAPK1IP1L, MNAT1, MPIG6B, NABP1, NBR1, NCR3, NREP, NUDT7, OGFOD3, PAGR1, PHGDH, PKLR, PKP3, PMEPA1, POLD4, POLE2, PRCP, PRKAG2, PSIP1, PSTPIP2,
PTK2B, PWP1, RABL6, RAD50, RAP2A, RBM48, REEP5, REG1CP, RER1, RFC5, RFPL2, RHOV, RITA1, RNF167, RPA2, SORBS3, SOX11, SPACA9, STIMATE, TAF1A, TAF4, TBC1D9B, TG, TGFB2, TGFB3,
TKFC, TMEM97, TSKU, UBE2C, UBQLN2, VCAM1, VWA7, ZNF512B

Down-regulated or lower (238):
NRAS GALR3 ALMS1 HS6ST1 TRIM2 DHX34 ELF4 FERMT2 H2BC5 CCDC28B NUP133 DAXX C2 H2AC4 CD86 EPHA4 CTTN CCR10 EIF4G1 ZNF83 TACC2 CD209 APC2 CDH18 COL4A6
OXCT1 BLOC1S1 CHIC2 DHRS7B GRK3 COMMD8 COPZ1 MISP CD164 CACNA1I DCAKD HGF CTNNA1 AKT3 ASB1 ZNF821 CLEC5A CDKL3 AURKA LHCGR DRG1 CALD1 AFM IDH3A GUCY1A2
CLINT1 CCDC40 BCL6 ENOPH1 CASK CES3 ALAD DBN1 AKR1C1 PSME2 ATF1 FZD1 NRIP1 IKBKE BCAR3 GARNL3 CTSE DLX5 ABHD2 ADAM5 ANKHD1 ARL6IP4 WASF3 CD40 GK
LAGE3 ID4 ALPL ANXA3 CHD3 CCDC33 HSD17B12 ARPP19 FCER2 SOS2 CD84 GOLGA7 ATP5MJ AMD1 CMPK1 CSTF1 DSP CDKL5 FXYD7 GPR161 P2RY14 DEGS1 CD7 EVA1B ACSBG1
ITFG1 NENF CAPNS1 EGFR ARHGAP35 EFNA4 MIR9-1HG COX7B ALOX5 EIF1 BMP7 CPNE3 DOT1L DLEC1 GTF2A1 CRYAB CACNB1 COL5A1 FYN FHL1 PTK2 GMPR2 CPNE6 MYL9 HNRNPC
CHRNA4 FGF18 HCN2 C2CD2 FGFR1 APAF1 CEP85 ATP6V1D HESX1 PIK3R4 PRKACA TRAPPC6A LINC00574 DNAI1 ACOT7 GIPC1 GABRP ATP2B1 CLDN9 GAPDH ZC2HC1C CD80 FOXG1 EIF2B3 GABRG2
APPBP2 ANKRD27 CHL1 GMIP CENPA CEP97 ABCD1 CDC6 EVX1 GRB14 SLITRK2 BHLHE40 CDC16 ABCA6 HNRNPH3 STAT5B GFI1B AXIN1 PPP1R13B FUBP1 ELAVL1 ATP6V0A2 ADO KYAT3 GABRA5
CTAG2 GML ARHGEF40 FXYD6 ERAP1 ADK AJAP1 CD8A BLNK NISCH ARHGDIB CLDN18 CYB561D2 GPATCH3 ASAP3 ALG12 HROB BAD SHC1 CACNB2 GNB3 CNTNAP1 GORASP2 ACTB BTG2
CYP17A1 BTN3A1 CPOX ELK4 ADAR LRRC41 PAICS NPRL3 CYB5R4 FAM149B1 POLR2K ADGRB3 NT5DC2 ASMT ETF1 LINC01565 EMC9 LSR H2AC8 PTPN21 COPB2 KIFBP OPLAH B3GALT1 DMPK
CAMK2G CD47 TIMM17B DUSP3 SACK1E ACRV1 KCNK15 AMH CROCCP3 CNOT7 COL4A1 CDC14B RUVBL1
